Gene set: CPC014 HT29 6H-st4062971-10.0
Species: Homo sapiens
Database: Enrichr library LINCS L1000 Chem Pert
Set type: genes differentially expressed after treatment with a drug or compound
Resource: https://clue.io/

Up-regulated or higher (9):
BAG4, AMDHD2, PMP22, PTK2B, EPS8, AASS, SYNGR3, NPBWR2, CARMIL1

Down-regulated or lower (3):
- OXCT1 (3-oxoacid CoA-transferase 1)
- RPN1 (ribophorin I)
- ZNF79 (zinc finger protein 79)
